Organism: Homo sapiens
Source: Enrichr library RummaGEO DrugPerturbations 2025
Set type: genes differentially expressed after treatment with a drug or compound
Resource: https://rummageo.com/

Up-regulated or higher (1177):
IDUA, KLHDC8B, CDC7, MAT2A, SHC4, TUBA3C, CNRIP1, FAN1, H4C15, ZNF79, PRMT2, ARHGAP23, PRDM11, OSBPL10, STK32B, TSLIG3C, RCCD1, ERC2, LMO2, DMAP1, SLC11A2, RAB26, ST6GALNAC4, EFCAB14, PKMYT1,
GTF2IRD2B, KLHL32, SERHL2, GPCPD1, CC2D1B, CARHSP1, VILL, RNF145, THAP8, NMNAT1, MAFA, SLC12A7, ZBTB42, SLC10A3, RECQL5, STOX1, TSTD1, HP1BP3, KIF26A, GALNT10, RTL9, AP2A1, PABIR3, LOXL3, LCMT2,
ZNF33B, GRID1, ASTN1, PLAGL2, PMPCB, SHLD1, OR52A1, RIC8A, TPRA1, STXBP5L, ZDHHC14, SLX4, CUX1, TCF7L2, WHRN, TFRC, SSNA1, KRCC1, ADAM19, LGALS3BP, FN3K, CYP4X1, ACAD9, FAXDC2, ENPEP,
EXD3, SEMA3F, SELENBP1, GLTPD2, CENPI, CASD1, HCN3, GADD45G, STAT2, ACHE, TUBB6, PCLAF, FHIT, CARD8, SLC25A39, SIRT2, SLFN14, NEBL, PIGZ, NEB, MARCHF9, CLEC18B, CCNE2, NOXA1, YPEL3,
LHPP, SNX8, RNF215, STPG3, ARSA, FAIM2, RNF17, MXD4, MORN1, FPR3, SLC22A23, HPS1, RUNDC3A, BPGM, SFTPC, NPL, BRIP1, RABL2A, AKR7A2, WRN, PYGO2, ZNF713, E2F1, TIMELESS, ARVCF,
WWC3, PANK2, PARP10, DPF3, OSBP2, GAS2L1, RNF207, APOM, SMAD6, SLC40A1, CCDC27, KCNAB2, REXO5, HEXIM1, CCM2, MSL3, MYL4, FRMD8, IL17RC, MAP3K15, BSDC1, KNDC1, TAL1, TGM2, SPC24,
ANAPC2, TBC1D24, DENND4A, DGLUCY, CLCN3, TMC8, TRIM33, MIGA2, SLC12A4, EXO5, SLC2A1, SPRR2F, TSPAN17, STK11, TMEM80, SELENOW, NLRC5, FRYL, LCN6, PIGQ, FRAT1, CHSY1, ZNF189, PDCD2, GP1BB,
ABAT, STOML1, PYGO1, TANGO2, OBSL1, PRICKLE1, TRIM21, CENPM, DHRS1, TRNAU1AP, TAPBPL, DDHD2, ZNF730, PPL, CMKLR1, TMEM50B, PPP3CA, KCTD7, CEP192, ALOX12, LRRC47, RHBDF1, ABCG2, SANBR, SEC14L6,
ZNF526, POLR1B, ENTPD3, ABCB6, BEND6, EGFL8, FAM81B, ZNF782, OR52A5, IQCC, MGST3, SLC25A21, TNFRSF14, TSC22D1, GDPD5, CIRBP, MXD3, ZNF554, SPEF2, GPRIN1, H3-3B, ZNF724, PIK3R2, ANKRD36, NFE2,
TAPBP, PLEKHA7, VEGFB, CR2, ERV3-1, HAGH, SCX, LRP5, ZSWIM8, EIF5, NAGK, APOBEC3G, HAUS4, NBPF20, PBX1, USP24, ERBB2, CLTRN, KRIT1, RNPC3, BSG, CSPG5, MROH1, ZNF226, ATPAF2,
KLF1, RASA4, SLC5A2, OR10Z1, MYO1E, IKZF1, ANXA4, RFESD, GPLD1, KLHDC8A, SLC26A1, TYK2, ING4, RETREG3, CHTF18, PILRB, HFM1, ARID3A, ANK1, ADSS1, ITGB3, TAF12, CPQ, TMEM191C, ZNFX1,
ELAPOR1, POLR2J2, DNAH3, ZNF107, DACH1, ST8SIA6, TCF7L1, FBXW4, GPNMB, TRIQK, STMN3, C5, BTRC, POTEM, SH3BP5L, PRKAR1B, SEMA7A, CSKMT, SEC14L2, ZNF665, FRG2B, ZNF655, H2BC17, TP53INP1, PGM2L1,
ZNF268, FANCA, IPO13, CCDC88B, AGRN, DLL1, RIPOR3, STEAP3, NDN, SOD3, MTNAP1, POLK, UROD, LPIN3, HMBS, TSSK3, H3C7, SH3YL1, RGS17, PPARA, RASA4B, KNTC1, SH2B1, BLOC1S1, MOB3C,
DRC5, GABPB2, FAM229A, SLC66A1, ZNF251, TCF24, H2AC11, RNF220, ANKRD9, TMPRSS4, USP51, ANKRD36B, IER5L, TRPC3, ALKBH4, BOLA1, PACSIN1, SPECC1, EPM2AIP1, LMOD1, BLVRB, TMEM120B, ZNF75A, TSC22D4, ZNF846,
ZFYVE26, ARHGAP45, KRT36, FECH, PLS3, DUXB, SLC25A23, FSTL4, TSPAN32, SLC35E2B, SPHK1, SLC44A5, CALCOCO1, POLR3H, STX1A, CUL9, RPS27, DSN1, TRPA1, VIPR2, CYP3A5, TONSL, SMIM29, TXNDC16, RECQL4,
GFI1B, SSX3, MYBL2, PLEKHM2, CCDC33, CXXC5, CTSF, ARL16, SLC34A3, RHD, ICMT, FOSB, IL36B, DNASE1, PFDN5, TF, PPT2, KIF19, ALAS2, TP73, TUBGCP6, ZNF829, MAP2K3, SWT1, THRA,
E2F2, ACSS1, FCHO2, ANKLE1, OSBPL5, GEN1, WDR81, MAN2B2, EFCAB13, PELI3, GLYAT, HBG2, CCDC8, ATP5IF1, NFASC, B4GALT5, MIB2, PLCH2, ABCA7, FAAP100, LTBP3, DHRS13, NR5A1, FAHD1, WASHC2A,
CYSRT1, STAT1, TRIOBP, ZNF93, RNF138, ZFPM1, GSTM3, PLXNA4, FOXRED2, DCLRE1B, ACOX1, FAM149B1, RNASEH2A, MYO18B, ZNF629, DCST2, MOGAT3, APLNR, SFR1, LYSMD4, MATCAP1, CRTAC1, NPRL3, SYCP2, LRIG1,
NLRX1, ZNF91, CD59, ZNF486, RAD9A, TSPAN7, SCARF1, COL23A1, ASAH1, SFXN5, VPS9D1, ZC3H12A, PKDREJ, PTCH2, RAD51, EPHB4, GBGT1, TBCEL, KLF3, ABHD11, DPM2, CR1L, FANCD2, PRKAB1, SZT2,
SLC30A1, ST3GAL3, PRX, KLF10, AMDHD2, CROCC, B3GNT8, CNPPD1, FBXO9, STK17A, ZNF696, TENT5C, FAM53B, GALNT6, ICAM4, RBM12B, GAREM2, WDR31, FBXL8, ELOVL1, NATD1, POLA2, ZNF718, RGCC, COL18A1,
CD36, TPGS2, OBSCN, STAG3, DHX58, SSX2IP, HMGCL, GLB1, OSBPL9, CYB5R3, CLIC3, SPATA33, CLK3, PITX1, HDAC1, RALGDS, TMEM44, ZIM3, APOBEC3F, UPK3BL1, EEF2K, IFNAR1, LRRC41, ACAP3, ARRB2,
LMF1, TINAGL1, ABCD1, DOCK3, PTPN9, C21orf58, SLC25A51, ZNF527, SCARF2, PMM1, NT5M, OSCP1, NADK, IFT27, ACSF3, MXRA8, MYO5B, FRMD1, DGCR6L, MKNK1, FBXO43, SPTA1, MICALL2, RBP5, RPS6KA4,
SH3BGRL2, CCDC142, PCDH1, ASH2L, POLR3C, CCR7, ACSBG1, WASHC2C, ZNF740, SPMAP2L, AGGF1, FGFR3, FAM20C, C11orf21, IL15RA, CACNA1F, CD58, TRIM52, SLC6A16, DIP2A, SLC44A2, PLEKHG6, CASTOR2, MBLAC1, UBTF,
SCNN1D, FASTK, PAQR9, PIGV, E2F4, GRN, MARCHF2, IFT25, UGT2B28, PPP2R2C, CIMIP2A, TIGD5, SPAM1, NDST1, DTX3L, CCS, WDTC1, COG1, IL18RAP, FTH1, RNF224, COL25A1, SLC2A4, POU6F2, SNRNP25,
BTG2, CASZ1, ZNF607, ABHD16A, MTURN, SCPEP1, KRABD2, SPIRE2, ADAMTSL5, MYO18A, ATM, IL40, DUSP21, MAGEA1, DMTN, KLHL22, YPEL1, FBLN2, PKLR, SAXO2, XK, ITGB3BP, DOCK7, TBC1D13, PAGE2,
NPY1R, PCSK6, ZNF738, TPGS1, MTERF2, IQCN, TGFB1I1, PRRT1, LBX2, NT5DC4, DYRK3, CLDN5, HBA2, PANX2, HLTF, STK4, UGCG, TNXB, DYSF, ZNF879, SIGIRR, TEDC2, ASIC4, PDLIM7, CLEC2D,
RAB36, PLXNA3, KANK2, ACOXL, ZNF83, ALAD, CNPY4, CDH24, TEX13D, SCIN, SPACA6, INSR, AHRR, PCSK7, STRADB, JMJD7-PLA2G4B, RORA, SPTB, TMCC3, EHBP1L1, NOX5, NAP1L5, RBM38, CSPG4, PSMD9,
ZNF789, SYTL4, ZFTA, FOXO4, TMEM14B, PPOX, SFI1, OR4F3, FAAP20, ADRB2, PLOD3, ENTPD8, LZTS1, AKR1B15, SNAP29, EXOC7, NAPRT, DHRS12, TESC, AIFM2, PTPRF, LRRC56, KCNJ16, GUK1, GLRA3,
KCNT2, CADPS, ATG4A, SLC25A45, SSBP3, PRXL2B, TSPYL6, LTBP1, RPS8, GIGYF1, STRA6, TTF2, C17orf78, DCAF6, POLR2J3, SORD, PXMP4, TSPAN5, IQSEC1, CORO2A, DGAT1, SOFU1, ZBTB4, TRABD2A, UBE3B,
ZFP62, ZNF33A, ADH6, KATNAL2, ZNF804A, INHA, ZNF528, CR1, NTN3, HEXD, GYPE, TMC5, PSME1, CYB5R1, LDHD, MYH9, ADAM8, SEPTIN5, ENDOD1, LDLRAP1, PODXL, HSF1, SUMF1, GPR176, IFT80,
ESPN, A2ML1, ASB16, CITED2, ZNF672, TXNIP, HAUS5, FRMD4A, SVBP, HEMGN, MIMS2, STYXL1, SDSL, CRB1, FAM89B, TJP2, NNT, RMDN2, SLC29A1, DNAJC28, STK10, NOTCH4, RIMS3, SLC25A37, GPR153,
ZNF839, GINS2, BEST3, MFSD2B, AAAS, HOMEZ, GLMP, TNS3, ERMAP, VPS13D, VENTX, SLC39A8, TRIM45, ARHGAP28, MELTF, TMEM175, TMEM63A, CSTB, ZNF43, ZNF837, XCL1, INPP4A, PPP1R3F, SLC4A8, ART4,
NXPH3, C1QTNF6, SLC22A5, TNFRSF25, PAGE2B, FTCD, KDF1, VWA5A, GLIPR2, KLHDC2, IL18R1, SLC45A3, MARK3, GALNT5, THBS4, TMT1A, DHFR, INSRR, GLRX5, CITED4, ELL2, ADD2, MMP23B, KRT19, ERAP1,
IL17REL, TMOD1, RNFT1, ABRAXAS1, ABCB10, DNHD1, MAP3K11, CYBC1, RHCE, PIGU, FYN, TECPR2, IBA57, ZNF546, WDR88, USF1, TBC1D2, POLD1, CDC42BPG, CTSB, ERVK3-1, MAP3K6, SHFL, GLI4, BAHCC1,
HBZ, APOL3, CDK14, RASGEF1C, RAB3IL1, CYB561A3, MARCKSL1, UROS, MOV10, DNM1, EPOR, IGSF1, MLLT6, DNAJC9, DSPP, ZNF474, VAMP3, EHD1, KLHL27, CHST2, PTH2R, RXRA, SPATA9, IFIT3, PARP12,
NOL3, BUB1B-PAK6, HBA1, ZNF646, PPCDC, ZNF844, TNK2, HMGN2, NR1I2, FKRP, AHSP, CYB5R5, SNX22, ANO2, KCNC3, CACNB2, SLC22A4, TRIM4, TINF2, SAMD9, SH3TC2, SGIP1, LPA, FHDC1, TSKU,
TMEM131L, OPTN, METTL27, COBLL1, GCLC, CLSPN, SNAI3, EMP2, ERBB3, RBBP8NL, PIEZO1, FLOT2, TCIRG1, ABCA8, HSF4, HBG1, LMF2, AKAP3, DNAI4, CABLES2, CRTC1, IQGAP2, TTPAL, PPP1R14C, KLHL12,
ZFYVE27, NFIX, AK1, MAN2A2, ADD1, LEPROT, RSAD2, GPR146, ARRDC4, TNFRSF1B, KCNK7, ACSL6, COL9A1, OFD1, PARVB, PCDHA4, PGAP6, RLN3, EIF2AK1, MTHFR, PKDCC, SFRP5, NINJ2, HECTD3, LRP10,
SMIM5, FN3KRP, FURIN, CLCN4, ANKRD36C, HBQ1, FAM20B, SLC4A1, PHOSPHO1, SPATA25, TMEM14C, IMPA2, B3GALT4, PSD3, CPLANE2, AGPAT4, FAM111A, CCDC14, ISG15, XNDC1N, TP53I3, SH3GL3, ARRDC2, KIFC2, NHLRC4,
ZNF117, TMEM138, TMEM9B, IL27RA, ZNF334, HDGF, ZFYVE19, BRCA1, CYBRD1, AGO4, LRRC45, MYH10, BSN, GYPB, RELN, PINK1, ANO1, SMIM1, ZNF417, PODNL1, ASF1B, NRBP2, NEK1, ALDH4A1, HES2,
MPPE1, KCTD2, EPB42, PIK3AP1, SPDEF, FCHSD1, DAPP1, PISD, TLCD1, ZFYVE9, ZNF385B, EXOC3L1, CTSE, GOLGA8N, TMEM63B, ZNF510, PRDX2, CCDC159, GSTM2, PATZ1, ID2, SLC30A10, SELENOP, ACSF2, SLC6A9,
PRR5, FBF1, CMTR1, RNF123, REEP1, ZSCAN26, PIDD1, BRCA2, TLCD4, DMXL1, MRI1, GABRB3, GADD45B, C12orf56, DCAF11, CDKN2C, ZNF273, EME2, DGCR8, GATA5, CCDC183, RAB13, DEGS2, AARS2, SLC7A4,
RAD51AP1, NANOS1, LGR4, SH3GLB2, REEP6, WDR6, CFAP70, FKBP1B, AMPD3, EEIG2, MRC2, ELMO3, DIDO1, ZNF70, ZNF347, REC114, ZNF875, SIPA1, SVEP1, RESF1, ZER1, GAB3, FKBPL, CFAP44, UBA7,
HBE1, CD83, OGG1, SCMH1, LILRA6, TEX2, FZD1, ST3GAL2, TUBB, SMIM38, PLAAT4, HIRA, GTF2I, ORAI2, ZBTB7A, ZNF76, FMR1NB, SLC25A24, STPG1, PAFAH1B3, CPEB1, ABHD3, SYTL2, MINDY4, EMID1,
PEX10, DNAJA4, KAT2B, ANO9, DNAJB2, CALD1, CCDC92, INPP5B, IRF7, PKN2, FAM222A, TNS1, OAT, DNAJC4, SLC66A2, KRT13, C10orf71, EZH1, PCMTD2, GUCD1, RSRP1, TWIST1, UGGT1, SGSM2, NT5DC2,
ZBED8, IRF1, EPB41, C11orf65, TRIM56, C1orf116, APPL2, GNG11, OAS3, POU3F1, CCNDBP1, CDT1, TFR2, ERI2, LCN10, MAVS, DNAJC30, TLN1, MACO1, ASCL2, H2AC25, TEX54, MUTYH, ARC, PATL2,
ZNF324, MYO15B, DUSP28, RNF19A, BMF, OR5AN1, GYPC, GPATCH3, GSTT1, DDI2, NPAT, PIGM, HTRA2, KEL, CA1, EXOC3L4, WNK4, ALDH3B1, TMC6, KIAA0513, CA3, MEPCE, B3GALT6, CCNL2, BRME1,
POLL, AGPAT1

Down-regulated or lower (1213):
AAK1, AARS1, ABCC4, ABCC9, ABCE1, ABHD10, ACAD11, ACBD7, ACLY, ACSL1, ACSL3, ACSL4, ACSM3, ACSS2, ACTG1, ACTN4, ACTR2, ACTR6, ADAM10, ADAM9, ADAMTS14, ADAMTS3, ADGRB3, ADGRD1, AFG2A,
AGK, AIF1L, AIFM1, AIG1, AK6, AKAP11, AKAP12, AKNA, AKR1C1, AKR1C2, ALAS1, ALDH1A2, ALDH6A1, ALG3, AMFR, AMMECR1L, AMN1, AMOTL1, ANGPT1, ANKRD27, ANKRD28, ANKRD37, ANO6, ANTXR2, ANXA1,
ANXA3, AP3M1, APBA2, APLP1, APOL4, APRT, ARCN1, AREG, ARF1, ARG2, ARHGAP15, ARHGAP21, ARHGAP22, ARHGAP6, ARHGEF6, ARIH1, ARL3, ARL4A, ARL8B, ARPP19, ASB9, ASNS, ASPH, ASS1, ATAD1,
ATF3, ATG2B, ATP2A2, ATP2A3, ATP5F1B, ATP5MC1, ATP5MC3, ATP5MK, ATP5PF, ATP6V1A, ATP6V1B2, ATP6V1E1, ATP6V1F, ATP6V1G1, ATP7A, AVL9, B2M, B4GALT3, BAG4, BAK1, BAMBI, BBX, BCAT1, BCAT2, BCKDHA,
BCKDHB, BCL2L1, BCL6, BHLHE40, BID, BLTP3B, BNIP1, BNIP3L, BOD1, BOLA3, BOP1, BPNT1, BPNT2, BRINP3, BRIX1, BTN2A1, BUB1, BZW1, BZW2, C12orf76, C1QBP, C2CD2L, C4orf46, C8orf33, C8orf88,
CAB39, CALB1, CALU, CAMK1, CAMSAP2, CAND1, CAP1, CARD11, CASS4, CAVIN2, CBFB, CCDC169-SOHLH2, CCDC50, CCDC74A, CCDC86, CCNB1IP1, CCND2, CCNH, CCNI, CCNY, CCSAP, CCSER2, CCT3, CCT5, CCT6A,
CCT7, CCT8, CD109, CD163L1, CD164, CD2AP, CD320, CD33, CD3D, CD52, CD53, CD55, CD68, CD69, CD80, CDC42BPA, CDC42SE2, CDC50A, CDCA7L, CDK19, CEBPD, CEBPG, CEP170, CEP55, CEP70,
CEP97, CERS6, CFAP161, CFAP73, CFAP97, CFH, CHCHD2, CHORDC1, CIB1, CISD1, CISH, CKLF, CKS2, CLCN5, CLDN12, CLIC1, CLPB, CLPP, CLUH, CMC2, CMSS1, CMTM6, CNBP, CNIH1, CNKSR3,
CNNM4, CNOT7, CNST, COA6, COG5, COL14A1, COLGALT2, COMMD7, COMT, COPB1, COPRS, COPS2, COQ3, CORO1A, COTL1, COX5A, COX6A1, COX6B1, COX7A2, COX7B, COX8A, COXFA4, CPEB4, CPNE3, CPNE8,
CRACD, CRBN, CREM, CRKL, CRYAB, CSE1L, CSNK1E, CSNK2A2, CSRNP1, CSTA, CT55, CTCFL, CTDSPL, CTNNA1, CTNNB1, CTR9, CTSC, CTSH, CUEDC1, CUL3, CUL4B, CXCL2, CXorf38, CYB561, CYB5R2,
CYCS, CYP26A1, CYP51A1, CYSTM1, DAPK1, DAZAP1, DBNDD2, DCAF13, DCAF17, DCAF4L2, DCHS2, DCP1A, DCP2, DCPS, DCTN6, DCUN1D5, DDX39A, DDX56, DECR1, DEF6, DEPDC1B, DERL3, DESI2, DHCR7, DHRS2,
DHRS7, DHX30, DLAT, DMXL2, DNAJB14, DNAJB9, DNAJC12, DNAJC15, DNAJC18, DNAJC24, DNAJC3, DNMT3B, DOCK11, DOCK6, DOCK8, DPAGT1, DPY19L1, DSG2, DSG3, DTWD2, DUSP10, DUSP3, DUSP9, EBPL, ECE1,
ECM1, EDEM1, EDEM2, EEA1, EED, EEF1AKMT4, EFCAB10, EFHD1, EGFL7, EGLN1, EHBP1, EIF2A, EIF2B2, EIF3C, EIF3I, EIF3M, EIF4A1, EIF4E, EIF4EBP1, EIF4G2, EIF5AL1, EIF6, ELAPOR2, ELOF1, ELOVL5,
ELOVL7, EMC7, EML4, EMP3, ENO1, ENOPH1, ENTPD7, EPB41L2, EPHX2, ERBIN, EREG, ERI1, ERMP1, ERO1A, ESRRB, ESYT1, ETV1, ETV4, ETV5, EXOC6, EXOSC5, EXTL3, EZH2, FAF2, FAM107B,
FAM168B, FAM171A1, FAM216A, FAM3C, FAM47E-STBD1, FAM89A, FAM91A1, FARSB, FASTKD4, FBL, FBXO45, FCGR2A, FCGR2B, FCHO1, FDFT1, FDX1, FEM1B, FGF13, FKBP14, FKBP4, FLNA, FLNB, FMNL1, FNBP1, FNDC3A,
FNDC3B, FNTA, FOXA2, FOXP1, FUT8, FYB1, FYTTD1, GAB2, GAD1, GAGE12F, GAGE12G, GAGE13, GALK2, GALM, GALP, GAN, GARS1, GAS2L3, GCSH, GDF15, GDNF, GFPT1, GIPC3, GK, GLIPR1,
GLO1, GLRX3, GLS2, GLUL, GMDS, GMFG, GMPPA, GNG12, GNL3, GNPDA1, GNPNAT1, GOLGA6L9, GOLT1A, GOLT1B, GOT2, GPAT3, GPD2, GPN3, GPR107, GPR3, GPT2, GRAMD4, GRB7, GRID1, GRK3,
GRPEL2, GRSF1, GSPT1, GSR, GSTO1, GTF2E2, GTSF1, GUF1, H3-3B, HAPSTR1, HAUS6, HAX1, HBS1L, HCLS1, HDAC7, HDHD5, HEATR1, HECW2, HELB, HEPH, HERPUD1, HEY1, HHEX, HJV, HLA-E,
HMBOX1, HMGCR, HMGCS1, HNRNPA2B1, HNRNPDL, HNRNPK, HNRNPLL, HOMER2, HOOK2, HS3ST3B1, HSD17B10, HSD17B12, HSD17B7, HSP90B1, HSPA13, HSPA14, HSPA4L, HSPA5, HSPA6, HSPA9, HSPBP1, HYCC1, IARS1, IARS2, IBTK,
IDH1, IDH3A, IDI1, IFITM1, IFT57, IGF1, IGFBP4, IL16, IL23A, IL2RG, IL4R, IL6, ILF2, ILRUN, IMMP2L, IMPA1, IMPDH1, INTS10, INTS13, IPMK, IPO4, IPO7, IQGAP1, IQSEC2, IRAK1,
IRF2BP2, IRF2BPL, IRGQ, ITGA5, ITGB1, ITGB5, ITM2A, ITPR1, ITPRIP, JMJD6, JUN, KALRN, KARS1, KCNQ5, KCTD10, KDM5B, KDM5C, KIF13A, KIF21B, KIF2A, KIF3A, KIF5B, KIFC3, KLF15, KLHDC10,
KLHL13, KLHL24, KPNA2, KPNA4, KPNB1, KRT10, KSR1, LACTB, LAMA4, LAPTM4B, LARS1, LCLAT1, LDHA, LDHB, LDLR, LDLRAD3, LEO1, LEPROT, LEPROTL1, LGALS1, LHFPL2, LIFR, LIMA1, LIN28B, LIN7C,
LIPG, LLGL1, LMAN1, LMBR1, LMBR1L, LOC102724023, LOC112694756, LONP1, LONRF1, LPL, LRIG3, LRP12, LRP6, LRP8, LRPPRC, LRRC59, LRRC61, LRRC8B, LSM12, LTBR, LTN1, LY6E, LYN, LYPLA1, LYSMD2,
MAFG, MAGEA9B, MAGED1, MAN1A1, MANF, MAP1B, MAP2K1, MAP4K4, MAP7D3, MAPK6, MARS1, MATK, MBNL1, MBNL2, MCCC2, MCFD2, MCMBP, MCTS1, MDH2, MECOM, MED12, MEF2C, MGAT5, MGST1, MGST2,
MIMS1, MLF1, MLLT11, MMD, MMP12, MMP17, MMUT, MORC3, MORF4L2, MPC1, MPZ, MPZL1, MPZL3, MRAS, MRPL13, MRPL21, MRPL3, MRPL32, MRPL34, MRPL4, MRPL42, MRPL44, MRPL47, MRPS2, MRPS30,
MRPS35, MRPS5, MSANTD3-TMEFF1, MSMO1, MSN, MTDH, MTHFD2, MTMR4, MTMR6, MTREX, MUSK, MYADM, MYB, MYC, MYDGF, MYEOV, MYL12A, MYO16, MYO3B, MZT1, NAA11, NAA15, NACC2, NAMPT, NANOS3,
NAV1, NCAM2, NCAPG, NCK1, NCKAP1, NCOA3, NCOA7, NCS1, NDFIP1, NDUFA12, NDUFA9, NDUFAB1, NDUFAF2, NDUFAF4, NDUFB3, NDUFB4, NDUFC2, NDUFS2, NDUFS7, NDUFV2, NEU3, NFATC4, NFE2L2, NFIL3, NFKB2,
NFXL1, NHP2, NIBAN2, NINJ1, NIPA1, NKAP, NKRF, NLE1, NLK, NLN, NMD3, NME1, NME2, NME7, NMU, NOB1, NOL11, NOL7, NOLC1, NOMO1, NOMO2, NONO, NOP10, NPM1, NPR2,
NPTN, NQO1, NR5A2, NR6A1, NRROS, NSMAF, NT5DC3, NUDCD1, NUP155, NUP205, NUP58, NUP98, OR51B5, OSBPL3, OSTC, OTUD6B, OXCT1, OXSR1, P2RX1, P2RX5, P2RY1, PAFAH1B2, PAGE1, PAICS, PANK3,
PAQR3, PARL, PBK, PCDHB16, PCNP, PCTP, PDCD11, PDCD2L, PDCD5, PDE2A, PDE4DIP, PDHX, PECAM1, PELI1, PER1, PGAM4, PGK1, PGRMC1, PHACTR2, PHB1, PHGDH, PHTF2, PIGA, PIGY, PIK3CG,
PIM2, PIM3, PIMREG, PINX1, PIP4P2, PIP5K1A, PJA2, PKM, PKP2, PLCB2, PLCG2, PLCL1, PLEKHA1, PLEKHA8, PLEKHB2, PLEKHF1, PLIN2, PLK1, PLP2, PLPPR3, PLTP, PM20D2, PNCK, PNMA3, PNO1,
PNPT1, POFUT2, POLD2, POLR1B, POLR2H, POLR3D, POLR3G, POTEF, PPA1, PPARGC1B, PPFIBP1, PPM1E, PPM1H, PPP1R16B, PPP2CA, PPP2R1A, PPP2R5A, PPP4R1, PPP5C, PRAME, PRDM9, PRDX3, PRDX4, PRELID1, PREPL,
PRKAB2, PRKAR2A, PRKCB, PRKCI, PRKCSH, PRKRA, PRMT1, PRMT5, PRNP, PROCR, PRPF40B, PSAT1, PSMA1, PSMA2, PSMA6, PSMD10, PSMD11, PSMD13, PSMD2, PTBP1, PTBP3, PTEN, PTGDR2, PTGES3, PTGFRN,
PTPDC1, PTPN7, PTPRB, PTPRC, PTPRS, PTTG1IP, PUM3, PWWP2B, PXMP2, PYCARD, PYURF, QPRT, RAB11FIP1, RAB11FIP5, RAB27A, RAB28, RAB31, RAB32, RAB38, RAB3GAP1, RAB5A, RAB6A, RAB8B, RABEPK, RAC2,
RAD21, RALA, RALB, RAN, RANBP9, RAP1B, RAP1GDS1, RAP2B, RARS1, RASA3, RASGRP2, RASGRP4, RASSF3, RAVER2, RBM18, RBM27, RBM47, RBM7, RCAN2, RCHY1, RCOR2, RDH10, REPIN1, REXO2, RFK,
RHEB, RHOG, RHOH, RIOX2, RIPK2, RLIM, RNF13, RNF181, RNF217, RNF24, RNF43, RNF44, RNMT, RNPEP, RPF2, RPL22L1, RPL27, RPL39L, RRAS2, RRP12, RSL1D1, RSL24D1, RTN3, RUNX1, RUVBL2,
S100A11, S100A9, S100P, SACK1A, SACS, SALL2, SAMD5, SAMD8, SAMSN1, SAMTOR, SAT2, SBNO1, SCAMP3, SCAND3, SCAP, SCARB1, SCARB2, SCD, SCG3, SCN9A, SCOC, SCYL2, SDHB, SDHD, SEC23A,
SEC23B, SEC61A1, SEC61G, SEH1L, SELENOI, SELENOT, SEMA4C, SEMA4F, SENP7, SEPTIN9, SERPINB1, SERPINB6, SERPINB9, SESTD1, SETD7, SFXN1, SGPL1, SGPP1, SGTB, SH3BP2, SH3D19, SH3PXD2A, SH3TC1, SINHCAF, SLC10A4,
SLC19A2, SLC25A12, SLC25A21, SLC25A25, SLC25A29, SLC25A3, SLC25A32, SLC25A33, SLC25A36, SLC25A4, SLC25A5, SLC26A2, SLC27A2, SLC2A14, SLC2A3, SLC35B1, SLC35F2, SLC38A1, SLC38A2, SLC39A10, SLC39A14, SLC39A9, SLC3A2, SLC4A7, SLC6A6,
SLC71A2, SLC7A1, SLC7A11, SLC7A3, SLC7A6, SLIRP, SMAGP, SMAP2, SMIM13, SMIM3, SMIM30, SMURF2, SMYD3, SNAPC3, SNCG, SND1, SNRNP48, SNRPB, SNTA1, SNX10, SNX5, SOAT2, SOCS2, SOCS4, SORBS1,
SORT1, SOX5, SPATA31A6, SPATC1L, SPCS3, SPRED1, SPRED2, SPRY2, SPTAN1, SPTBN1, SQLE, SRFBP1, SRGN, SRP72, SRPRB, SSBP1, SSR1, SSR3, ST3GAL4, STARD3NL, STARD4, STARD8, STAT3, STBD1, STC2,
STIM1, STING1, STK26, STOM, STON2, STRIP2, STT3A, STT3B, STXBP5, SUB1, SUCLG1, SUPV3L1, SURF4, SUSD3, SYBU, TAF4B, TAGLN2, TAOK3, TARP, TAX1BP1, TBPL1, TBX1, TCEA1, TCF12, TCOF1,
TES, TFB2M, TFE3, TFG, TGFBR1, TGFBR3, TGOLN2, THAP1, THRB, TIMM17B, TIMM44, TIPRL, TLCD5, TM6SF1, TMED10, TMED2, TMED5, TMED7, TMED9, TMEM109, TMEM147, TMEM156, TMEM158, TMEM161B, TMEM209,
TMEM268, TMEM273, TMEM33, TMEM97, TMOD2, TMOD3, TMSB10, TMSB4X, TMTC2, TNFAIP3, TNFAIP8, TNFRSF10B, TNFRSF21, TNFRSF8, TNKS, TNPO1, TNPO3, TOMM20, TOMM6, TOMM70, TOP2B, TOX4, TP53BP1, TPD52L1, TPK1,
TPM4, TPMT, TPP2, TPX2, TRAP1, TRAPPC11, TRAPPC8, TRIB3, TRIM6-TRIM34, TRIO, TRMT11, TRPC4AP, TRPV2, TRPV6, TSC22D2, TSEN15, TSNAX, TSPAN9, TSR1, TTC5, TTC7B, TUBE1, TUFM, TWF2, TXNDC12,
TXNDC17, TXNDC5, TXNRD1, UAP1, UBA2, UBA5, UBA6, UBALD2, UBE2E1, UBE2L3, UBE2N, UBE2R2, UBE2S, UBR5, UBXN2B, UCHL5, UCK2, UGP2, UNC13D, UQCRC1, UQCRC2, UQCRFS1, URB1, USP22, USP25,
USP28, USP39, USP47, UTRN, VAMP8, VAPA, VARS1, VASP, VAV1, VBP1, VCL, VDAC1, VDAC2, VDR, VEGFA, VEZT, VIM, VMA21, VMP1, VPS37A, VSIG2, VSIG4, WARS1, WDR12, WDR36,
WDR41, WDR45B, WNK2, WRAP53, WRNIP1, WWC2, XBP1, XPO5, XPO6, XPOT, XPR1, XRCC5, YARS2, YBX3, YES1, YIF1B, YME1L1, YWHAZ, ZBTB10, ZBTB11, ZC3H12C, ZDHHC2, ZDHHC20, ZDHHC9, ZFAND3,
ZFAND5, ZFP92, ZHX1, ZMYM2, ZNF184, ZNF217, ZNF275, ZNF280A, ZNF280B, ZNF608, ZNF697, ZNF736, ZYX

Gene list: GSE140322 0 V 1 IMATINIB HUMAN
Study: GSE140322
